BRD-K29684372
Homo sapiens, Harmonizome dataset LINCS L1000 CMAP Chemical Perturbation Consensus Signatures

Set type: small molecule perturbation
Association: gene-small molecule associations by differential expression of gene following small molecule perturbation
Measurement: gene expression by L1000 assay

Increased expression (232):
PLCXD1, BAMBI, EPS8, ZNF432, SMIM14, GPM6B, VPS35, RFPL3, MATCAP2, AIPL1, FLRT1, PPARD, ASAH1, YIPF6, UPP1, PTN, USP20, CERS6, CRAT, GRM6, IRS1, ZNF14, FMOD, FRK, ITCH,
EIF1B, CSN1S1, PNP, ZNF510, ZBTB43, HS3ST1, CYLC1, UNC50, BTN1A1, OR7E24, DYNC2LI1, PCDH9, TCN1, ZNF430, ZNF562, BCL10, HDAC4, FAM3C, RELN, MED23, TRIM9, NOL4, HSD17B2, EFNB3, RASA4,
H2BC12, ZNF267, ZNF654, ZNF264, DYNLRB1, PER2, CLN8, POM121L9P, EBNA1BP2, SSPN, SLC5A4, GPM6A, SPP1, PYHIN1, PI4K2A, RGS7, ZNF506, SPATA7, HIBCH, LALBA, CCDC30, BIN3, TRANK1, CITED1, BNIP3L,
CYP27B1, FZD1, PDCL, ZNF222, TPMT, TIAM2, DECR1, GAN, RPGRIP1L, DCAF13, ACO1, LRP4, PRR13, CTSA, NCOA3, HOXC6, ST18, RNF13, TAS2R1, FDFT1, SLC25A5, IL1R1, ALOX12, RMC1, RRAGC,
ENDOU, ST8SIA1, MS4A5, SCN3A, FAM186A, DCP1A, LCMT1, CCNG2, LSAMP, ZNF226, ABHD18, PPIC, SNAPC1, CFAP69, ATP6V1B2, CDS1, EIF5A2, F13A1, UGT8, TMF1, KDM7A, KCNK1, EIF4A3, ZNF3, FCF1,
RNFT2, ZNF484, CPQ, AFF2, ZNF529, RBMX2, SEMA6D, NARF, ZNF165, SNIP1, ATP6AP2, MTHFD2, AREG, PIP4K2C, SYF2, TOM1L1, TAX1BP1, MFSD6, CRB1, ACTR10, VEZT, ZBTB44, SVEP1, IGSF9B, MITF,
B4GALNT1, EGR2, LPGAT1, COL4A4, MAN2B1, CLEC11A, MT1M, ZNF493, KLHL28, KCTD9, TPH1, TEAD1, STX7, ZNF629, ITM2A, TMEM255A, ATP6V0B, RALGAPB, RAB40A, ANKRD11, FGF9, CCL8, LRRC49, CD209, QSOX1,
ZNF180, GTF2H2B, DLX5, CTAGE1, SRPK2, FMO1, RECQL, MANF, DPYSL4, HERC3, RAB40B, CLGN, PELO, RHOQ, TSFM, POLR2J4, ZNF701, EPPIN, MATN2, PCOLCE2, PIGT, LDLRAD4, COL14A1, OR1E1, COL17A1,
ZKSCAN7, ANXA11, TVP23B, SEC61A2, SLC6A2, CLUHP3, LPIN2, PGR, CT55, GAS1, FGF13, PLAGL1, CBFA2T3, IQCK, LRRC37A3, LINS1, ZFPM2, PHYH, ZNF143, MAFG, TENT5A, CCR6, PTGS2, ZNF224, JAG1,
CALCOCO2, AHI1, CADPS2, DGKG, ISLR, RAE1, SPINK1

Decreased expression (321):
IFITM3, LLGL1, FOXH1, PDHX, GADD45B, LPO, ZNHIT2, IFITM2, ZNF668, WDR18, FBXL18, ABO, ANGPT1, LSM12, ZNRD2, PARVB, ADGRE1, REEP5, APOBEC3B, TMEM132A, PLEKHJ1, HIGD2A, ESRRA, SAC3D1, TAOK2,
STX10, CYB561, CTAG2, ABCB11, RAB35, LMO1, PPP1R14B, MAP3K11, TBX5, COL4A2, PAX1, PIP4K2B, NR1H2, LENEP, EHMT1, CA5BP1, HOXA6, SPANXD, SPAG7, POLA2, SYMPK, TEF, PRR7, RARA, PARVA,
PIDD1, NCLN, NDST1, PCDHGA3, POU5F1B, SAMHD1, RAB3D, CAVIN1, PLAG1, TADA3, KCNC4, CLPB, PRB1, ZBTB7B, APIP, MAL, ZYX, IRF2BP1, CDK9, C22orf31, C22orf46P, CD48, PDLIM7, RAB40C, DBP,
GPR176, RMND5B, POU5F1P3, BFSP2, TLL2, TMEM259, TTLL1, H1-4, ARMC6, SBNO2, SCN1B, UPB1, RBBP9, RASA3, COL4A1, FOXL1, CFP, TAF6L, KLF15, GNRH2, SH3TC1, ANXA6, SH3GL1, KCNQ1, ZFPL1,
TRHDE, SLC5A5, KANSL3, CRYGC, ALDH1B1, URM1, SLC66A1, CBX2, MAP3K19, DNASE2, MRPL23, NTN1, SERBP1, AKT2, TBC1D22B, CSDC2, FOXC2, DOC2B, SCNN1D, DGKZ, MYH7B, PRB4, CREB3L1, DDX41, APBA3,
PTCH2, DHRS12, MBD3, CENPB, COG7, KBTBD4, JMJD4, IL17RC, ABCC6, RFX1, ADISSP, FAF1, PTCRA, ZBTB22, SCO2, PTPA, EXOSC5, PLEKHH3, PRB3, GSK3A, MRPL2, KLC2, POLR2E, VAC14, CPAP,
CPSF7, NACC2, CLDN11, ENO3, MLST8, PECR, TPX2, CDC42EP1, GFI1B, AICDA, RABIF, ZBTB32, FNTB, BFSP1, IFITM1, ZFAND3, PRICKLE3, DHX58, NFKB2, EHBP1, ITPK1, COX10, ZNF544, MRM1, ACTN3,
B4GALT1, GDF3, KIF2C, SLC2A4RG, BTBD2, SIGIRR, EHBP1L1, THAP4, RSPH6A, PBX3, FLOT1, KREMEN2, N4BP3, CD151, DGKQ, PPP6R2, PRDM16, GNPAT, SSBP3, CCNK, KLHDC3, ANAPC15, PML, CHRNA4, GTF3C4,
PPM1F, UBAC1, DHFR, COL8A1, RFTN1, HIC1, NPAS1, CRYAA, DDR1, COTL1, FBXL6, NFE2L3, CAPN10, VASP, CACNB3, FOXB1, PXDN, NCDN, SYDE1, DDX19A, FIBP, HSD17B3, ANAPC1, PGC, AP1M2,
H1-3, FRMD8, EDC3, EDA2R, DELE1, CACNA2D2, SPDL1, TRIM3, AMBRA1, MRPL28, FRMPD1, SLC6A13, ZNF276, TOLLIP, SMYD5, CDR2L, ANAPC2, TSPAN12, COG4, LMF2, MOCS3, MYL9, KCNS1, RNF208, FSTL3,
FMO3, NDUFS2, ARAP3, PTPN4, RARG, RITA1, VAV2, DYSF, HSD17B6, PACS2, SH3TC2, MRPS34, RPIA, NTHL1, MAP3K10, EMC6, ATG7, SLC22A3, PCDHB11, HIRIP3, FFAR3, TGFB1, ATAD3A, XAF1, FGF18,
TNFRSF10D, NOS1, GRINA, ST8SIA5, SLC15A3, PCIF1, GP9, BMPR1B, MBL1P, NSD1, TAF1C, IL6ST, HSPB6, SYNPO, RPRM, SLC13A2, IMMT, UBTF, SNAI1, MGAT4B, MCPH1, TSPAN32, SCARB1, TGM2, EPB41,
MTA2, NOP16, EBI3, OR10C1, MYL6B, MED16, FXN, CCDC88C, ERF, CHRM3, PRMT7, PYY2, SAMD4B, HR, SMARCAL1, IL23A, SH3BP4, SMG6, PRAMEF11, CDCA3, FSD1
